# BA-59-QN98_0.01uM

Organism: Homo sapiens
Source: Harmonizome dataset NIBR DRUG-seq U2OS MoA Box Gene Expression Profiles
Set type: drug perturbation
Association: gene-drug perturbation associations by differential expression of gene following drug perturbation
Measurement: gene expression by RNA-seq

Dose=0.01uM, AX-024 targeting NCK1, NCK2 (Novartis, 56949412)

Increased expression (15):
- RPL36A-HNRNPH2 (RPL36A-HNRNPH2 readthrough)
- NDUFB9 (NADH:ubiquinone oxidoreductase subunit B9)
- TIMM8B (translocase of inner mitochondrial membrane 8 homolog B)
- APRT (adenine phosphoribosyltransferase)
- RPS16 (ribosomal protein S16)
- VAPA (VAMP associated protein A)
- ATP5F1E (ATP synthase F1 subunit epsilon)
- UBB (ubiquitin B)
- DNAJC7 (DnaJ heat shock protein family (Hsp40) member C7)
- CDC20 (cell division cycle 20)
- NAA10 (N-alpha-acetyltransferase 10, NatA catalytic subunit)
- CSNK2B (casein kinase 2 beta)
- FBXW5 (F-box and WD repeat domain containing 5)
- RPL35A (ribosomal protein L35a)
- GPC1 (glypican 1)

Decreased expression (4):
RRAS2, SRSF4, ISCU, OXSR1

Link: https://pubchem.ncbi.nlm.nih.gov/compound/56949412
